Gene set: P-1075
Species: Homo sapiens
Database: Enrichr library LINCS L1000 Chem Pert Consensus Sigs
Set type: genes differentially expressed after treatment with a drug or compound
Resource: https://maayanlab.cloud/sigcom-lincs/#/Download

Up-regulated or higher (245):
ABCA8 ABCB1 ABCC5 ACAA2 ACSL5 ACSM3 ADGRA3 AGPAT5 ALDH1A2 AMACR ANGPT1 ANXA1 APOA1 APOA2 APOB AQP3 ARG2 ASRGL1 ATP10D ATP5MG ATP6V1D ATP8A1 AURKA AZGP1 BMP4
BYSL CALD1 CBFB CBR3 CCDC86 CCL19 CCNA2 CCNE2 CCNF CCR2 CD1B CD1D CD1E CD2 CD52 CD69 CD99 CDC20 CDC25B CDCA4 CENPN CEP350 CFAP20 CFI CHERP
CHFR CHGB CHIC2 CKS2 CLEC2B CLPX COBL CRISP3 CSE1L CSRP1 CST1 CTSZ CXADR CYCS CYP2C8 DACH1 DDX39A DDX3Y DEFA5 DIO1 DIRAS3 DKK1 DKK4 DLC1 DNAJC9
DPYD EIF1AY EML4 EPCAM ESM1 ESR1 ESRP1 EXPH5 FABP1 FABP5 FAM111A FGL2 FST FZD10 GASK1B GATA3 GCH1 GIMAP6 GLIPR1 GREB1 GRIA2 GRWD1 GUCY1A1 GZMA HAS2
HERC5 HERC6 HMGB2 HMGB3 HMGN2 HSD17B6 HSPA8 ID1 IER2 IFI16 IFI27 IFIH1 IFIT1 IL13RA2 IMPA2 ISG15 ITGA4 ITGA6 KCTD12 KCTD5 KDM5D KEAP1 KLF4 KLF6 LCK
LPAR6 LTF MAP2K6 MAP3K5 MAP7 MAPRE1 MCOLN1 MED1 MED17 MGP MGST2 MGST3 MPPED2 MRPL15 MRPL35 MRPS2 MS4A6A MX1 MYC NAA15 NAGK NDC80 NDUFAF4 NEFH NRP1
OAS2 ODC1 PAK1 PCP4 PCSK1 PDGFC PDLIM3 PDP1 PEA15 PEG3 PFKFB2 PHACTR2 PIGC PLA2G2A PLAAT4 PLCL2 PLPP1 PLSCR4 PLXNA2 PPP2R1B PPP2R5E PPP4R1 PPP4R3A PRNP PSMB8
PTGER4 PTK7 PWP1 RBP1 RCBTB2 REG3A RGS4 RNASE6 RNF138 RPS4Y1 RUFY3 S100A10 SCGB1D2 SCGB2A1 SCGB2A2 SERINC5 SERPIND1 SERPINE2 SESN1 SFRP4 SGPP1 SHQ1 SLC26A2 SMCHD1 SNTB1
SRPX SRSF1 SRSF7 STK10 STX3 TACC3 TACSTD2 TAGLN TCTA TDG TEX10 TFAM TFAP2C TGFBR2 TLR4 TMX4 TOR1A TPK1 TRAT1 TRIM22 TSPAN5 TTN TUBB4B TWSG1 UBE2C
UBE2S UFC1 UMPS UNG USP14 VANGL1 VDAC3 VPS28 WASHC4 WIPF1 WWTR1 YTHDF1 ZBTB20 ZDHHC11 ZEB1 ZFP36L2 ZNF22 ZNF544 ZSCAN18 ZWILCH

Down-regulated or lower (248):
CD79B VSIG4 COPS7A ATP6AP1 KDELR1 HERPUD1 IL1RN GRB7 POU2AF1 DMXL2 SEMA3C S100A8 MXRA7 MT2A CYTL1 CFDP1 MT1HL1 SERPING1 UCP2 ATP2B1 ACKR3 EIF2S3 POLD4 PALM SIX1
PKM SCD NEDD9 COCH HMOX1 MT1G SH2B2 LTBP3 ZMYND8 MN1 PPP1R16B AGR2 LAMB3 AKAP8L MT1M COPZ2 TGFB1 CEACAM6 CTSL STUB1 UBA1 GPRC5A DDIT4 CTNND1 CDK14
FEZ1 BHLHE41 NQO1 RAB5B UCHL1 INSIG1 SLC7A11 PPARG OSBPL9 WBP2 CXCL5 CFD ALOX5 CXCL8 FADS1 RRAS HK2 CBS ALDOC ARPP19 NMB TSPO DHRS3 MS4A1 AKAP12
SEC14L1 SULT1C2 STC2 MECOM MSX1 PRKAR2B PNPLA2 FBN2 VWF EGLN3 PBX1 GPATCH8 CSTA CLIC5 EBI3 FPR1 KRT17 BMP2 FABP4 KDM6A CHAC1 CYP27B1 S100A9 CD74 TNFRSF9
PEG10 TNFAIP6 BCL3 MRC2 TSPAN13 BIK GPX2 DNAJA3 ATN1 TOB1 CEACAM5 PLEK IRF4 NPC1 SLC12A2 CFH MICALL1 CLC TNS1 CARMIL1 FN1 MT1H WIPI1 COXFA4L2 GPC4
OLFML2A GRINA ADAM9 RNASE3 IER5 NME4 MMP19 GMDS TNFAIP2 DENND3 CD19 TLR2 RGS13 LPL PF4 BASP1 SLC2A1 SCNN1A SMAD3 GABRP ASNS SORBS3 ATF4 ITGA3 TWIST1
FAH RNASE2 CA12 GAS1 TRIM16 LOX ETHE1 S100P ITGAV CST7 SEMA3F PLXNB2 SPINT1 HCFC1R1 ZNF106 CTSG CCNG2 ELANE CBX4 CYBA ZNF580 HBB RUNX3 MAGEA6 ATF3
TALDO1 SLC2A5 BIRC3 PPP1R3C SLC75A1 KCNN4 SERPINB1 EAF2 TNS3 CDK16 HNRNPL SGCE MNAT1 MAGEA3 TSC22D3 ASPH ALOX5AP FKBP1B GPI PPDPF CBX6 MT1X PTGS2 KYNU KLF5
PIR PNMA2 ZYX GALNT14 DUSP3 PLD3 G0S2 CCL20 ALDH3B1 STN1 HMGA1 SLC39A14 SNX11 INSIG2 MT1F NPDC1 BTG2 GPX3 HOXB7 SMC1A CRK ADCY9 BLVRB CYBB MET
CRELD2 TLE5 SEL1L3 TMPRSS4 SRC C5AR1 LY75 LTBP1 SETD5 CA2 FOXO4 NEBL PIK3CB ABCC3 UPK1B MGLL ALDOA MT1E PFKFB3 CD9 HMG20B BCL2A1 DGKD
